# Genes Down-Regulated In HD71Q Vs Normal GSE124664

Organism: Homo sapiens
Source: Enrichr library HDSigDB Human 2021
Set type: gene signatures collected for Huntington's disease research
Resource: https://www.hdinhd.org/

Genes (138):
ABCA5, ACKR3, ACTA1, AFP, AGAP1, ALS2, ANO6, ANXA2, ANXA2P2, APOBEC3B, APOBEC3D, APOBEC3F, APOBEC3G, APOBEC3H, ATP6V0A2, BAG1, BCOR, BID, CA12, CASQ1, CCDC137, CCNE1, CDH7, CHKA, CHMP3,
CLSPN, CNTNAP3, CNTNAP3B, CNTNAP3C, COL12A1, CSPG5, DCHS2, DHRS2, DNMT3B, DPF1, EIF1AX, EIF1AY, EML6, EMP1, ERP29, EYA2, FAM184B, FBN1, FBXO9, FEN1, FLRT2, FLVCR1, GABRA3, GALNT6, GDPD5,
GPS2, GRIA1, GRIN2B, H2AC4, H2AC8, HMGXB4, HSPA5, IGFBP3, INSYN1, KCNMA1, KDM5D, LHFPL6, LMCD1, LPL, MATN2, MCM10, MCM5, MICA, MICB, MUC16, MYH2, MYRFL, NLGN4X, NLGN4Y, NT5C3B,
OR52A5, OTOF, PAM, PDPR, PILRB, PLA2G4C, PLCH1, POLR1G, POLR2J, POLR2J2, POLR2J3, PPP1R17, PRKX, PRKY, PRPF19, PSMC3, PTCHD1, RAD51, RASAL2, RBMX2, RIPOR2, RNF103-CHMP3, RNF20, RRP12, RWDD2B,
S100A14, SAMD15, SERPINF1, SLC1A1, SLC1A2, SLC24A3, SLC38A5, SLC39A14, SRY, STAC, STAP2, SULT1A1, SULT1A2, SULT1A3, SULT1A4, SUSD5, SYNPO2, SYTL2, TBL1X, TBL1Y, THNSL2, TIMP4, TMSB4X, TNN, TOE1,
TPM2, TRA, TRAC, TRIM34, TTC13, UFD1, UHRF1, UPK3B, UPK3BL1, UTP20, WDPCP, ZNF286A, ZNF286B

Study: GSE124664
